Set: Withaferin A (700 nM) GSE53049 mcf7:225
Species: Homo sapiens
Database: Enrichr library MCF7 Perturbations from GEO
Study: GSE53049
Set type: genes differentially expressed in MCF7 cells after a perturbation
Resource: http://www.ncbi.nlm.nih.gov/geo/

Up-regulated or higher (261):
VTCN1, CUEDC1, FTH1P3, TP53INP2, TAX1BP1, ATP6V0B, CYB5D2, AARS1, HBP1, RHBDD2, H2BC8, ATP6V1E1, SLC3A2, MYO5A, VEZF1, RAP1GAP, BAIAP2L1, DEDD2, NUPR1, RAB11FIP5, ULBP1, H2AC19, GLRX, ZNF77, CGN,
ASNS, MED10, GPAT3, IER5, LHFPL2, PANX2, SLC2A8, RNU1-3, UPK2, EVI5L, SERPINB8, ZNF211, KIAA0513, TUFT1, CERS2, IQCN, SLC49A4, FAM53C, HOXC13, SERPINA3, RNVU1-7, RN7SK, RBKS, DYNLRB2, ZFP36,
IDNK, MAP1LC3B, H3C4, RHOC, CSRNP1, GADD45A, YARS1, LRATD2, H4C5, DCUN1D3, BANP, RAPGEF2, TP53INP1, LRP5L, RNU6-1, PPP1R15A, MXD1, SPSB2, RHBDF1, PSAP, ADM2, RIT1, ADM, TGFBI, TSPAN31,
ZSWIM6, FTL, CTSA, SLC9D1, PRRT3, PIK3IP1, FLVCR2, AKIRIN2, RND1, SESN2, RNFT1, NEU1, GOLGB1, HSPA1A, SEL1L3, MFSD6, TPP1, ID3, BATF, ATP6V0A1, PTK6, ZNF425, KLF2, ACSL3, GNGT1,
DUSP1, RHOU, ISG20, LPXN, ZNF263, BCAS1, GADD45G, HSPA1B, BEX2, COBLL1, TNFRSF12A, DDIT4, LTO1, BCDIN3D, HSPA6, GRN, OTULIN, AKR1C3, PTGR1, FAM43A, RGS16, ATP6AP1, ATOSA, MCOLN1, LYPD3,
SRXN1, ABHD4, PPFIBP2, SC5D, VAMP5, LSMEM1, OPN3, SLC48A1, FOXC1, UGDH, S1PR3, RIOK3, CXADR, H2AC20, PRSS8, RNU6-15P, NT5C2, AVPI1, HSPA1L, GLS, COMMD7, TEX19, CDKN1A, GSK3B, CNTNAP1,
SAT1, C6orf52, DYNLL2, SMIM14, YJU2B, RASD1, ZFAND2A, KLHL35, DENND11, ME1, DNAJB9, NAXD, MIR21, ADPRM, SLC9A1, ITPRIP, NKIRAS1, RNVU1-18, HMOX1, AAMDC, CPE, H4C8, ABCC3, GLMP, DNAJA4,
ZNF256, GABARAPL1, ERMP1, PHLDA3, CCDC174, YPEL5, CLDN15, SPRED2, PRNP, H3C11, DDIT3, RNF103, DHRS3, STX3, YPEL2, KRT80, SDSL, CHIC2, NIBAN1, SERTAD1, IFNGR1, RIPOR1, LASP1, DCAF5, ERRFI1,
TRIB3, H2AC18, ZNF622, GCC1, CHAC1, SLC7A11, TXNRD1, SDCBP, UGT1A6, STC2, SOWAHC, CLCF1, SQSTM1, KLF9, GARS1, AKR1C4, ACO1, GPRC5C, DUSP3, RGCC, TRIM68, DUSP5, PEA15, FTH1, ZNF329,
CEBPB, MIDN, TXNDC12, RND3, MCL1, GDF15, ABCB6, DNAJB1, EMC3, TMEM59, C2orf42, VASN, GCLM, NQO1, ZNF419, ENTPD1, CREBRF, CPEB4, LOC441455, CLK1, IKBKG, MEF2D, MPZL3, OSER1, MICA,
FBXL20, CYB5R1, PHLDA2, ZFAND3, ATG4A, ATP6V1D, RNA5S9, S100P, PDRG1, PRRG2, GPX3

Down-regulated or lower (339):
ASF1B, CENPA, PTTG3P, PTMS, SLC39A6, SUSD3, HERC6, NOLC1, S100A8, LINC00052, SAPCD2, TAP2, BIRC5, COQ2, TENM3, CHGA, SPANXA2, CENPW, LMNB2, ISOC2, MRPL23, ELOVL2, PBK, A4GALT, NDC80,
HMGB2, MCM4, EVL, H1-10, IFIT1, ANLN, SAMD9, IMPA2, AIF1L, ENO2, CKS1B, TFDP1, CHTF18, MELK, KNSTRN, TXNIP, NMU, CKAP2L, KIF14, MAD2L1, CBR4, KREMEN2, IL24, FOXM1, TMEM237,
FAM216A, GINS2, PHPT1, FANCG, IL20, CCNA2, TPX2, TICRR, CARD10, TRAP1, FANCI, ESPL1, PAICS, USP18, E2F2, PRR11, TAF5, AFAP1L2, SLC27A2, SKP2, ABCE1, IFI27, TIMELESS, SLC26A2, H19,
CDC7, CDC20, NREP, IL27RA, NPM3, DLEU1, KIFC1, GALNT12, CXCL12, CMSS1, DDX60, LMNB1, MTMR4, ARHGEF19, STIL, DARS2, TRIM25, RGS19, LHX2, PUS7, SALL2, ISOC1, IFITM1, KYNU, CENPN,
TUBB, DPYSL2, CCNF, RAD54L, LGALS3BP, CDC45, E2F7, MT1X, RUMY4, MDC1, PRC1, RANBP1, OAS1, MCM10, KITLG, UBE2T, TYMSOS, FBL, CYP4F22, TACC3, GAL, CDK4, PLEKHA4, SPIN4, DCPH1,
RNASEH2A, TCN1, KNTC1, ADA, HTRA1, CHEK1, PABIR2, CCN5, H4C3, IRS1, TYMS, MT1A, TSEN2, SNHG9, LXN, CTXN1, HMMR, ISG15, GFRA1, H1-0, ADORA2B, TEDC2, BCL2, CENPM, IFITM3,
NCAPD2, SGO1, BARD1, MT2A, RRM2, RIPPLY3, SNORD96A, CKB, FJX1, MNS1, KIF15, IFI35, FKBP11, S100A4, NUP160, PRIM1, POLE2, ADSL, CDK2, IFI44L, IGFBP2, DSCC1, SEPHS1, NUDT1, PLSCR1,
KIF4A, RFC3, INTS3, MMP9, PKMYT1, RFC4, CENPU, AURKB, PLK4, ESR1, DEK, INSYN1, TCF3, ILF3, RBMX, BCYRN1, HERC5, PARP12, NCAPG, DHTKD1, FCMR, XRCC5, CENPK, UBE2C, HJURP,
WDR62, ADCY3, PSMG1, FADS1, PFAS, CAD, TUBB2B, MCM3, MYC, POLA2, IRX3, NOP56, GCHFR, TROAP, LIG1, HELZ2, MXD3, ETNK2, SNORA50C, BUB1, MCM7, TTF2, KIF22, PDZK1, CENPF,
TK1, SLC6A14, CDCA3, RAD51AP1, IL17RB, MCM2, GPSM2, CCNB2, SPDL1, ZNF511, UHRF1, MT1F, TIPIN, TRIP13, KIF11, IFITM2, SPC24, RRM1, NUSAP1, DLGAP5, EEIG2, GTSE1, CHAF1B, TTK, SLC19A1,
NASP, LSM7, PCP4, BLMH, ITGB3BP, ADAMTS19, CDK1, EFEMP1, FEN1, SRM, CDC42EP5, THOC6, BACE2, CCNB1, SPANXA1, ATAD2, CD320, MIX23, CDCA5, NBN, RBPMS2, CCNA1, HNRNPA1P33, PTMA, OAS3,
SACK1D, IFIH1, MGP, MTHFD1, SIAH2, KIF20A, EIF2AK2, ECT2, MLKL, CEP55, OAS2, TGIF2, AURKA, LYAR, PTTG1, PCDH19, NUP210, DUT, IFI44, RBBP7, BLM, EXOSC5, PHB2, RHOBTB3, KCNK12,
MND1, NFIX, PARP9, CTPS1, STC1, GMNN, IFI6, DDIAS, MYB, MCM5, KPNA2, YEATS4, TOP2A, PARP14, RAI14, TEAD2, NUP62CL, ASPM, CDKN3, DEGS2, OIP5, NUP188, MCM6, RMI2, SLC29A1,
SKA3, RAB34, NUP205, PIMREG, PLK1, TLCD5, POLD1, H3C8, ACACB, MIS18BP1, KIF2C, XRCC3, NSMCE4A, IPO4
